Set: CPC014 MCF7 24H-BRD-K56343971-10.0
Species: Homo sapiens
Database: Enrichr library LINCS L1000 Chem Pert
Set type: genes differentially expressed after treatment with a drug or compound
Resource: https://clue.io/

Up-regulated or higher (99):
H2BC8, RPA1, CYP39A1, ZWILCH, PLXDC1, CLASP2, PKLR, CASP6, ADH5, NBR1, NCR3, CFAP68, CXCR5, PPP1R17, ERLIN1, SOX11, SLCO5A1, ULK2, OPHN1, ESR1, EZH2, CLCN7, OPCML, CDC14B, DKFZP434A062,
SYNRG, TCP10L, COIL, ASAP3, RIMS2, PLXNA1, EBP, EDA, EAF2, HMOX1, CNOT6, SRSF11, AMN, DBI, CD4, CTTN, KRT31, PRX, HDGFL3, ZWINT, CYP2A7P1, ITGA4, NRSN2, CYP4A11, ELP4,
HUNK, ARF6, CTC1, CDK6, HUS1, RREB1, RPL18, NPEPL1, NPHP4, PSPH, ZNF821, CRYZ, PWP1, CSGALNACT2, FZD9, CEP164, CRIPT, EDA2R, PROS1, ADGRE5, MTMR7, MSX1, TCEA2, MEIS3P1, CRLF1,
BAG3, KLHL26, ZXDC, MAP2K2, AMDHD2, ATP2C1, FRS2, IL17RC, IFT22, REEP4, TMCO1, IFNA14, ARHGDIA, MYO1F, EDEM2, FERMT2, SNCA, ASCC3, NQO2, HSPA1A, RTN3, REEP5, ITIH4, MT1G

Down-regulated or lower (40):
- AKR1C1 (aldo-keto reductase family 1 member C1)
- ALDH6A1 (aldehyde dehydrogenase 6 family member A1)
- AMT (aminomethyltransferase)
- AMZ2 (archaelysin family metallopeptidase 2)
- ANKRA2 (ankyrin repeat family A member 2)
- APBB2 (amyloid beta precursor protein binding family B member 2)
- ARMCX6 (armadillo repeat containing X-linked 6)
- ATF4 (activating transcription factor 4)
- ATP2B4 (ATPase plasma membrane Ca2+ transporting 4)
- ATP6V0A1 (ATPase H+ transporting V0 subunit a1)
- BAHD1 (bromo adjacent homology domain containing 1)
- BTC (betacellulin)
- CACFD1 (calcium channel flower domain containing 1)
- CADM4 (cell adhesion molecule 4)
- CASP10 (caspase 10)
- CDC40 (cell division cycle 40)
- CFAP410 (cilia and flagella associated protein 410)
- CIB2 (calcium and integrin binding family member 2)
- DAXX (death domain associated protein)
- DKC1 (dyskerin pseudouridine synthase 1)
- DNAH3 (dynein axonemal heavy chain 3)
- DNAJC1 (DnaJ heat shock protein family (Hsp40) member C1)
- DTNB (dystrobrevin beta)
- DYNLL1 (dynein light chain LC8-type 1)
- ELOC (elongin C)
- ESS2 (ess-2 spliceosome associated protein)
- FBXW7 (F-box and WD repeat domain containing 7)
- FEZ2 (fasciculation and elongation protein zeta 2)
- GNB5 (G protein subunit beta 5)
- GORASP2 (golgi reassembly stacking protein 2)
- HLF (HLF transcription factor, PAR bZIP family member)
- HLTF (helicase like transcription factor)
- HROB (homologous recombination factor with OB-fold)
- LSM14A (LSM14A mRNA processing body assembly factor)
- MTMR1 (myotubularin related protein 1)
- NET1 (neuroepithelial cell transforming 1)
- PDE4DIP (phosphodiesterase 4D interacting protein)
- PHC1 (polyhomeotic homolog 1)
- RPN1 (ribophorin I)
- ZC2HC1C (zinc finger C2HC-type containing 1C)
